PGAP3
Homo sapiens, CM4AI KOLF21J CRISPRi Gene Perturbation Atlas, Harmonizome

Up-regulated genes (219):
KIAA1755, SMOX, NCCRP1, KCNE2, C1orf232, SLC26A2, HMCN2, PTCRA, SPATA25, AXDND1, AHSG, ATP1A4, HOMER1, CHMP4B, IL19, PLB1, VWA3B, ITGAM, SMPD1, LRRC25, CSMD3, GIPC3, MDFIC2, ANXA10, RNF39,
SLC22A24, HES3, COL4A6, MMP12, RBL1, KRIT1, PRICKLE2, LPAR6, PON1, LY6H, SLC6A3, RIIAD1, SLC2A11, ASB5, HMGA1, SPINK13, TMEM91, CARNS1, GASK1B, CLDN22, ROPN1L, TMEM217, CLEC18C, PPIP5K1, PRDM7,
PPP1R14D, ZNF831, FHL3, SLC6A2, FPR3, KCNA6, DYNLT4, GARIN6, TRIM54, NOTCH2NLC, SLC26A9, GPX2, LCN15, TBC1D3L, KIAA2013, KCNT1, PADI4, BHLHE40, KCNA7, ALDH8A1, GPR12, BSND, RNF217, GRAPL, SLC30A4,
SHOX2, TEKT5, ALOX15B, CYP4F12, TGM4, SPATA31A6, RSAD2, ABCA8, CRTAM, SOSTDC1, BDKRB1, LRTM3, MAMLD1, PRG4, ASB14, TMEM229A, CDH5, POF1B, LCNL1, IFNAR2, H4C14, CDH19, CMPK2, FUT3, CDIP1,
SERPINA12, OR2AG2, SLCO2B1, PDCD1, TMOD4, LIX1, PHOSPHO1, SPEGNB, NACA2, UMOD, ARL14EPL, CIMIP6, C11orf86, CYP4B1, PCDH12, SPINT3, NOL8, FANCD2, MEIKIN, CEACAM16, CATSPER3, ZNF541, NUDT18, PLA2G5, FAM221B,
PICALM, FOLR1, AQP1, PTH1R, BIRC3, OC90, SMIM31, TRIM15, VWF, PTPRC, TGM3, CCNO, SLC28A2, ACKR1, GARIN1A, GMCL2, ZAR1, PRSS55, PODN, OSTN, FNDC1, LRRC10B, CLEC4C, OR10AG1, LIPF,
LRRC73, CSN3, MFAP4, TMEM71, TMPRSS11F, TOMT, USP54, SMYD1, TMEM216, MDGA1, MYOCOS, CIMAP1D, FAM9A, IL23A, SIDT1, NMUR1, ALOXE3, NOCT, GABRB2, KREMEN1, PRSS54, LOC114841035, SORT1, PPWD1, PDE1B,
ADAP2, ZBED6, TUBB8, HRG, KCNK3, PDF, BTG4, CEMP1, FBXO40, NEUROG3, GNGT2, NUTM2D, ICAM5, CALCA, HIC1, EPO, TIMD4, TMEM187, SEL1L2, TNFRSF9, PRDM12, GATA6, PLPP4, CACNG1, CD1C,
CFB, KRT14, JAML, OR8J1, FSBP, TSPAN8, ZNF232, PRLR, PRPH, ELAVL4, MIA, PRB1, OTOF, KRT80, DMBT1, CCDC89, AZIN1, GUCY1A1, GSTT4
